E2F6 KD HUMAN GSE50588 CREEDSID GENE 2807 UP
Homo sapiens, ChEA3 benchmark signatures

Content: genes that go up after a single transcription factor is knocked out, knocked down or overexpressed (GEO study)

Genes (312):
A4GALT, ABLIM1, ACADM, ACP5, ACY3, AHCYL1, ALDH2, ALDOA, ALDOB, APOBEC3B, ARG2, ASB8, ATAD2, ATL3, ATP6V1B2, B4GALNT4, B4GALT5, BAIAP2L1, BATF, BCL2L1, BIK, BIRC3, BSPRY, CABLES1, CACNA1S,
CACNB4, CACUL1, CALN1, CAMP, CASD1, CCL22, CCM2, CCR1, CCR6, CCR7, CD40, CD83, CD9, CEBPB, CHD6, CHI3L2, CIITA, CINP, CLC, CMC2, CNNM4, CR2, CRB3, CREBBP, CREG1,
CXCL10, CXCL8, CXXC5, CYP1B1, CYSTM1, CYTIP, DDIT3, DDIT4L, DDX60, DEF8, DENND2D, DGKD, DGUOK, DHRS1, DHX36, DNASE2, DNPEP, DR1, DRAM1, DTX3L, DUS4L, DUSP2, DUSP3, E2F2, EDRF1,
EEIG1, EIF4E3, EMC9, ENPP5, EPN1, EPSTI1, FAM81A, FASTKD3, FBXW4, FCRL4, FGR, FKBP15, FKBP2, FLNA, FNIP2, FOXA3, GALE, GBP1, GBP4, GCHFR, GCNT3, GDF15, GLS2, GNG8, GPER1,
GPRC5C, GRB2, GTF2H3, GZMB, H4C5, HDDC3, HDHD3, HELZ2, HES4, HLA-DOB, HLA-DRA, HLA-DRB6, HOOK1, HSH2D, HSPD1, HTR1E, ID3, IER3, IFIT3, IFNG, IL23A, IL32, IL7R, ING1, INHBE,
INTS3, IPCEF1, IRAG2, ITK, ITPKB, ITPR1, ITPR3, IZUMO4, JAK1, JUN, KBTBD7, KCNE5, KCNJ15, KLHL13, KLK1, L3HYPDH, LACTB, LAPTM5, LEF1, LGALS8, LGALSL, LHFPL6, LHX2, LPAR2, LRRC1,
LRRC31, LRRC45, LRRK1, LRWD1, LSR, LTA, LTB, MAP3K8, MAPK13, MAPK8, MARCKSL1, MAST3, MAZ, MCM4, MED15, MED8, MFHAS1, MIB2, MID1IP1, MIPEP, MIR586, MIS18A, MMAA, MMP7, MNS1,
MREG, MRPL38, MRS2, MT1F, MTCH1, MTHFD2, MTTP, NAPSB, NCF1C, NCF4, NDE1, NDRG4, NFKBIE, NIBAN1, NLN, NR4A2, NRP1, NUDT14, ODC1, PARP9, PICK1, PIK3AP1, PIM1, PKHD1L1, PLP1,
PLPP3, PMVK, POFUT4, POLE4, POLR2J, PPP1R15A, PPP2R2D, PPP2R5B, PPTC7, PSMD7, PTGER4, PTPN6, RAB11FIP1, RAB9A, RBM38, RBP5, RERE, REV1, REXO1, RGCC, RGS1, RHOV, RIMS3, RINL, RIPK2,
RIPK4, RIPOR2, RMI2, RNF187, RPAIN, RPL11, RPP25, RPS19BP1, RSAD2, RSPH3, RTL9, RTTN, SEL1L3, SEMA6A, SEPTIN1, SEPTIN9, SERPINB1, SERPINB9, SERTAD2, SESN2, SIRPA, SLC20A1, SLC25A10, SLC27A2, SLC38A5,
SLC5A10, SLC9A7, SLFN5, SNHG15, SNORD13, SNTB1, SNX22, SP110, SP140L, SPEN, SPINT2, SRSF4, STAM2, STX3, SUCLG1, SYCE2, SYNE2, SYNJ2BP, SYVN1, TAGLN, TCF12, TCFL5, TENT4B, TESC, TMEM131,
TMEM200A, TMEM91, TNFRSF18, TNFRSF1B, TNFRSF9, TOR3A, TPI1, TRAM2, TRIT1, TTC1, TUBA1A, TWSG1, TYW3, UPP1, USF2, USP22, UTP14A, VAMP8, VPREB3, VPS29, WARS1, WASF2, WDR89, WFDC2, WHAMM,
XCL1, XPNPEP1, ZBTB35, ZBTB43, ZCCHC8, ZCWPW1, ZNF165, ZNF215, ZNF318, ZNF331, ZNF395, ZNF689
